crizotinib_SW 1088
Homo sapiens, Harmonizome dataset Tahoe Therapeutics Tahoe 100M Perturbation Atlas

crizotinib perturbation in SW 1088 cell line (Tahoe Therapeutics)

Set type: drug perturbation
Association: gene-drug perturbation associations by differential expression of gene following drug perturbation
Measurement: gene expression by RNA-seq

Increased expression (100):
COL6A3, ELL2, ERRFI1, SOD2, FAM13A, SCD, RTN4, DSCAM, HIF1A, TRIO, RAB8B, NR3C1, ZNF292, HYCC1, SLC5A3, MEF2A, FNDC3B, RLF, MED13L, KDM6A, KLF7, MATR3, TRA2A, ACSL3, ARRDC3,
SMAD3, AVL9, ATP13A3, RICTOR, ANTXR2, AFF4, HELZ, NPEPPS, B4GALT5, WTAP, ITGB1, TMEM123, USP9X, PCBP2, CCDC14, FNDC3A, NPM1, HOOK2, ARL6IP1, GNAI3, NPTN, SUCO, RAP1B, MAP4K4, SPAG9,
SNX9, MARCHF6, SFPQ, TBL1XR1, PUM2, FRMD6, CCNL1, UGCG, NCKAP1, ANLN, COPA, SDC4, KMT2E, FAT1, RASA2, BTAF1, IGF2R, ANKRD10, PPP1CB, FXR1, DPY19L1, ANXA5, PCM1, BHLHE40, TMSB4X,
TNIP1, PTBP2, CENPF, GNG12, RSRC2, RSF1, RBM25, CADM1, MMAB, SGO2, GRB10, BRWD3, PCCA, HNRNPR, AUTS2, KDM3A, SCAF8, ZFC3H1, CD109, IWS1, CD46, PPP6R3, HNRNPDL, DMTF1, SFXN1

Decreased expression (100):
- TGFBI (transforming growth factor beta induced)
- HSP90B1 (heat shock protein 90 beta family member 1)
- IGFBP3 (insulin like growth factor binding protein 3)
- GAPDH (glyceraldehyde-3-phosphate dehydrogenase)
- VIM (vimentin)
- HSPA5 (heat shock protein family A (Hsp70) member 5)
- HLA-B (major histocompatibility complex, class I, B)
- TMSB10 (thymosin beta 10)
- FN1 (fibronectin 1)
- FTL (ferritin light chain)
- TIMP3 (TIMP metallopeptidase inhibitor 3)
- TMEM158 (transmembrane protein 158)
- TPT1 (tumor protein, translationally-controlled 1)
- F3 (coagulation factor III, tissue factor)
- PTMA (prothymosin alpha)
- SERPINE2 (serpin family E member 2)
- COL1A1 (collagen type I alpha 1 chain)
- POTEF (POTE ankyrin domain family member F)
- ENO1 (enolase 1)
- HLA-C (major histocompatibility complex, class I, C)
- MT2A (metallothionein 2A)
- COL5A1 (collagen type V alpha 1 chain)
- SERPINE1 (serpin family E member 1)
- LGALS1 (galectin 1)
- CALR (calreticulin)
- EGFR (epidermal growth factor receptor)
- TPM4 (tropomyosin 4)
- VDAC1 (voltage dependent anion channel 1)
- CXCL8 (C-X-C motif chemokine ligand 8)
- HLA-A (major histocompatibility complex, class I, A)
- PRSS23 (serine protease 23)
- P4HB (prolyl 4-hydroxylase subunit beta)
- VCL (vinculin)
- SPARC (secreted protein acidic and cysteine rich)
- RPL37A (ribosomal protein L37a)
- NDRG1 (N-myc downstream regulated 1)
- CANX (calnexin)
- KTN1 (kinectin 1)
- RRBP1 (ribosome binding protein 1)
- RPL35A (ribosomal protein L35a)
- CAVIN1 (caveolae associated protein 1)
- PSD3 (pleckstrin and Sec7 domain containing 3)
- RPL34 (ribosomal protein L34)
- S100A6 (S100 calcium binding protein A6)
- HM13 (histocompatibility minor 13)
- RPLP1 (ribosomal protein lateral stalk subunit P1)
- RPS8 (ribosomal protein S8)
- PKM (pyruvate kinase M1/2)
- PGK1 (phosphoglycerate kinase 1)
- COPB1 (coat protein complex I subunit beta 1)
- EIF1 (eukaryotic translation initiation factor 1)
- RPS23 (ribosomal protein S23)
- RPL37 (ribosomal protein L37)
- PDIA3 (protein disulfide isomerase family A member 3)
- DSTN (destrin, actin depolymerizing factor)
- LMAN1 (lectin, mannose binding 1)
- CDH13 (cadherin 13)
- COL6A1 (collagen type VI alpha 1 chain)
- GLIS3 (GLIS family zinc finger 3)
- LDHA (lactate dehydrogenase A)
- S100A10 (S100 calcium binding protein A10)
- ADM (adrenomedullin)
- RPL15 (ribosomal protein L15)
- RPL23 (ribosomal protein L23)
- CSNK1A1 (casein kinase 1 alpha 1)
- CALU (calumenin)
- ENO2 (enolase 2)
- WSB1 (WD repeat and SOCS box containing 1)
- RPL11 (ribosomal protein L11)
- RABGEF1 (RAB guanine nucleotide exchange factor 1)
- PLOD2 (procollagen-lysine,2-oxoglutarate 5-dioxygenase 2)
- RPS6 (ribosomal protein S6)
- DPYD (dihydropyrimidine dehydrogenase)
- VEGFA (vascular endothelial growth factor A)
- TGFB1 (transforming growth factor beta 1)
- SPDYA (speedy/RINGO cell cycle regulator family member A)
- GCC2 (GRIP and coiled-coil domain containing 2)
- FLOT1 (flotillin 1)
- EXT1 (exostosin glycosyltransferase 1)
- RPL31 (ribosomal protein L31)
- RPLP2 (ribosomal protein lateral stalk subunit P2)
- STC1 (stanniocalcin 1)
- S100A9 (S100 calcium binding protein A9)
- UBC (ubiquitin C)
- LOX (lysyl oxidase)
- ACTG1 (actin gamma 1)
- NAV1 (neuron navigator 1)
- TRPC4AP (transient receptor potential cation channel subfamily C member 4 associated protein)
- EGR1 (early growth response 1)
- SLC25A37 (solute carrier family 25 member 37)
- LMNA (lamin A/C)
- PLOD1 (procollagen-lysine,2-oxoglutarate 5-dioxygenase 1)
- YIPF5 (Yip1 domain family member 5)
- TBCA (tubulin folding cofactor A)
- DDIT4 (DNA damage inducible transcript 4)
- TRIM56 (tripartite motif containing 56)
- COL7A1 (collagen type VII alpha 1 chain)
- STC2 (stanniocalcin 2)
- TOMM7 (translocase of outer mitochondrial membrane 7)
- RPS13 (ribosomal protein S13)
